Organism: Homo sapiens
Source: CM4AI KOLF21J CRISPRi Gene Perturbation Atlas, Harmonizome

Up-regulated genes (189):
GLMP, ZFTA, C1orf35, RALGPS2, NPR3, TNS4, APOH, FAM9B, OLFML1, GDPD3, AQP9, C18orf63, IQCF3, ENTHD1, CD1C, CEMIP2, ELAVL4, APLNR, HTD2, CFAP100, TMPRSS15, PRR15L, ETV7, ELMOD3, ZNF689,
TMEM72, FOXS1, CASP4, EGR2, RXYLT1, SRGN, MYOT, RAD21L1, DEFB134, TBC1D26, CBY1, EIF3F, TIMD4, NPIPB8, C3orf80, FCRL5, PREX1, ARHGAP1, FYB2, SPATA31F3, EGR3, FAM246C, C11orf86, LRRC25, SPDYE3,
FAM237B, LYNX1, MAB21L1, SH2D6, MAJIN, TET2, TMPRSS11A, PCLO, COLEC10, CCDC92, RASSF10, S100A11, ACSF2, MYEOV, NRSN2, SERINC4, OR10H5, GAL, NIPAL4, LOC124906010, ANKRD11, ZCCHC12, C1orf141, NMUR1, RNASE1,
TMPPE, CSNK2A2IP, PHLPP1, NHLRC1, POU5F1, ASB5, LGALS14, ALOX15B, CPN2, UCN, ZNF534, TPBGL, SLC36A3, CCNI2, DNAAF1, BTD, CCR6, PNLDC1, GAL3ST2, LRRD1, COL6A5, ESPNL, DNAAF6, OXT, GTPBP1,
BMP1, SH3TC1, RGSL1, UGT2A1, H2BK1, MYF5, COL20A1, PCDHA12, GATA3, ERVV-2, LTB4R2, ARMC12, INPP1, NSUN4, ST6GALNAC1, FAM180A, IL6, FBL, PCDHGA4, PSCA, CYP2C19, ZNF662, ODAPH, ERCC1, SLC35G5,
POLDIP3, HPSE, PIWIL1, EMCN, GRAP2, ANKRD63, IL21R, TMEM176B, ITGA11, TLE6, USF1, NXPE4, CLEC17A, YIPF7, TGOLN2, KL, PLA2G2A, KLF16, ZNF133, PLAAT2, DNAJB13, IL10RA, STMN4, KCNA7, ZNF774,
THEM5, TEAD2, TAS2R46, DCAF4L2, CUEDC1, GDAP1, CBX2, ICAM4, NXPH4, BSPH1, STKLD1, TUBA4B, NDST2, CLDN12, DMRTA2, LDOC1, POU3F2, MAGEB17, PTH, CBX8, PROZ, TM4SF19, LOC122539214, INSYN2A, TRIM73,
GCNT3, ANKRD30A, QRFP, FAM53B, CRYGN, AASDHPPT, SFTA2, SMIM40, MED12, KRT15, ARR3, PPEF2, RHOV, ERMN

Silenced gene: TRMO
